CPC016 A549 6H-meprylcaine hydrochloride-10.0
Homo sapiens, Enrichr library LINCS L1000 Chem Pert

Set type: genes differentially expressed after treatment with a drug or compound
Resource: https://clue.io/

Up-regulated or higher (121):
AAK1, ACLY, ADAMTS8, ADCY9, ALDH7A1, APMAP, ASAP2, ATXN10, B9D2, BCAR3, BNIP3, BRD3OS, BTF3P11, CDC14A, CDC14B, CEP76, CLCNKB, CLIP1, COPS7B, COPS8, CPD, DCAF11, DICER1, DMWD, DNAJC6,
DNTTIP2, DOCK6, DPYSL4, DTL, DTX2, EDEM1, ENPP1, ETS1, FASTKD5, FBXO9, FRMPD1, GPATCH1, HLA-DRA, HSPA1L, HTR5A, HUNK, HUS1, IBTK, ID4, IDUA, IFNGR1, IFT81, IGHM, IGHMBP2, IGKC,
INPP4A, INPP5B, IPO7, IQGAP1, ITGB1BP1, JMJD7, KDM4A, KDM5B, KIF22, KLHL26, LAMP2, LAPTM5, LDLRAP1, LHX3, LMO4, LPCAT4, LRP3, LSM14A, MAPK14, MARS1, MLEC, MPZL1, MRM1, NASP, NCAPD2,
NEU2, NOS2, NOTCH2, NPRL3, NUP210, P2RY2, PATJ, PAX4, PAX8, PBX1, PCBD1, PCNA, PHKA1, PIGF, PKIG, PLCE1, PMEPA1, PPFIBP2, PPIA, PRDX3, PRNP, PRPF4, PTGDR, RBKS, RENBP,
RGS9, SCYL3, SEC63, SHTN1, SOS2, SYNRG, TAF4, TALDO1, TANC2, TAPBPL, TBC1D1, TBX2, TM4SF1, TMEM230, TNFRSF25, UBR7, USP15, WASHC3, WSB1, ZNF83, ZWILCH

Down-regulated or lower (81):
- BCL7A (BAF chromatin remodeling complex subunit BCL7A)
- ARRB2 (arrestin beta 2)
- CDH2 (cadherin 2)
- PNLIPRP2 (pancreatic lipase related protein 2 (gene/pseudogene))
- DAO (D-amino acid oxidase)
- EEF1G (eukaryotic translation elongation factor 1 gamma)
- EIF1AX (eukaryotic translation initiation factor 1A X-linked)
- DNPH1 (2'-deoxynucleoside 5'-phosphate N-hydrolase 1)
- CENPM (centromere protein M)
- AMT (aminomethyltransferase)
- ZSCAN12 (zinc finger and SCAN domain containing 12)
- ASS1 (argininosuccinate synthase 1)
- ABCD1 (ATP binding cassette subfamily D member 1)
- CALM1 (calmodulin 1)
- AP1S1 (adaptor related protein complex 1 subunit sigma 1)
- ESRRA (estrogen related receptor alpha)
- HSPA1A (heat shock protein family A (Hsp70) member 1A)
- CIB2 (calcium and integrin binding family member 2)
- WDR26 (WD repeat domain 26)
- HCG4 (HLA complex group 4)
- EHD1 (EH domain containing 1)
- COL1A1 (collagen type I alpha 1 chain)
- CTNND1 (catenin delta 1)
- HESX1 (HESX homeobox 1)
- ANKRD10 (ankyrin repeat domain 10)
- CEP135 (centrosomal protein 135)
- BLNK (B cell linker)
- GYG2 (glycogenin 2)
- CACNB1 (calcium voltage-gated channel auxiliary subunit beta 1)
- CPS1 (carbamoyl-phosphate synthase 1)
- ETHE1 (ETHE1 persulfide dioxygenase)
- CD207 (CD207 molecule)
- FPR3 (formyl peptide receptor 3)
- BABAM2 (BRISC and BRCA1 A complex member 2)
- EPS8 (EGFR pathway substrate 8, signaling adaptor)
- ZSCAN16 (zinc finger and SCAN domain containing 16)
- DEPDC5 (DEP domain containing 5, GATOR1 subcomplex subunit)
- AKR1C1 (aldo-keto reductase family 1 member C1)
- CSTF1 (cleavage stimulation factor subunit 1)
- GPATCH8 (G-patch domain containing 8)
- GHITM (growth hormone inducible transmembrane protein)
- CPS1-IT1 (CPS1 intronic transcript 1)
- NPBWR2 (neuropeptides B and W receptor 2)
- AMZ2 (archaelysin family metallopeptidase 2)
- NR2F6 (nuclear receptor subfamily 2 group F member 6)
- ZZEF1 (zinc finger ZZ-type and EF-hand domain containing 1)
- EHMT1 (euchromatic histone lysine methyltransferase 1)
- ABCC3 (ATP binding cassette subfamily C member 3)
- ADPRH (ADP-ribosylarginine hydrolase)
- CASP10 (caspase 10)
- ATG13 (autophagy related 13)
- ITGB3 (integrin subunit beta 3)
- FXR1 (FMR1 autosomal homolog 1)
- GDI2 (GDP dissociation inhibitor 2)
- ANGPT2 (angiopoietin 2)
- ZYX (zyxin)
- CRNN (cornulin)
- PRKAR1B (protein kinase cAMP-dependent type I regulatory subunit beta)
- HDGFL3 (HDGF like 3)
- ASAP3 (ArfGAP with SH3 domain, ankyrin repeat and PH domain 3)
- BLOC1S1 (biogenesis of lysosomal organelles complex 1 subunit 1)
- TNFRSF4 (TNF receptor superfamily member 4)
- DDX3X (DEAD-box helicase 3 X-linked)
- ADGRB3 (adhesion G protein-coupled receptor B3)
- ARMC9 (armadillo repeat containing 9)
- GATA3 (GATA binding protein 3)
- CRYAB (crystallin alpha B)
- ST3GAL6 (ST3 beta-galactoside alpha-2,3-sialyltransferase 6)
- CCL5 (C-C motif chemokine ligand 5)
- DENR (density regulated re-initiation and release factor)
- PMP22 (peripheral myelin protein 22)
- PMS2P3 (PMS1 homolog 2, mismatch repair system component pseudogene 3)
- AGPAT4 (1-acylglycerol-3-phosphate O-acyltransferase 4)
- BBX (BBX high mobility group box domain containing)
- CCDC92 (coiled-coil domain containing 92)
- ABHD5 (abhydrolase domain containing 5, lysophosphatidic acid acyltransferase)
- TMEM258 (transmembrane protein 258)
- DOT1L (DOT1 like histone lysine methyltransferase)
- PCMT1 (protein-L-isoaspartate (D-aspartate) O-methyltransferase)
- ATP2A3 (ATPase sarcoplasmic/endoplasmic reticulum Ca2+ transporting 3)
- RAI14 (retinoic acid induced 14)
